Set: ML-347
Species: Homo sapiens
Database: Harmonizome dataset LINCS L1000 CMAP Chemical Perturbation Consensus Signatures
Set type: small molecule perturbation
Association: gene-small molecule associations by differential expression of gene following small molecule perturbation
Measurement: gene expression by L1000 assay

Increased expression (2):
EPHB2, FBXO11

Decreased expression (9):
RPS4Y1, KDM5D, EIF1AY, PRKY, USP9Y, PPP1R13B, SNAP25, UTY, DDX3Y
